Set: MGS591 Human myotube LPIN1 mutation v healthy E-MEXP-3761
Species: Homo sapiens
Database: Enrichr library SysMyo Muscle Gene Sets
Study: E-MEXP-3761
Set type: genes differentially expressed in disease samples or models against controls
Resource: http://sys-myo.rhcloud.com/

Up-regulated or higher (247):
THEMIS2, MAST4, TSPAN7, U91319.1, NES, MYOM1, LINC02984, TRO, MICAL2, RP11-329B9.4, LIMCH1, ZNF883, DLG2, ST8SIA2, VHRT, TMEM184B, AZIN2, TPM1, COL5A2, TMEM72, SLC12A7, STAC, EDIL3, GALNT10, ITGA4,
NECTIN3, BASP1, FRAS1, CACNB1, CAP2, DRAIC, SCG5, CSRP2, HOXA3, PPM1E, POSTN, SNTB1, RP11-378A13.1, MYL3, CYP27C1, PRR5L, MEF2C, MEGF10, C5orf46, CHN2, EYA1, TMEM108, MREG, RGS4, FRK,
ELMO1, RRAGD, BEAN1, COL22A1, PLPP7, TRIM72, COL24A1, RAB31, SLN, COL1A2, FAM114A1, PHLDA2, PADI2, NPNT, ELP5, CPNE2, MYL2, BCL2L11, PDLIM1, PCSK9, COX6A2, PBX4, TBC1D1, TNNI2, LDOC1,
CACNA2D2, SIM1, PLOD2, CDC42, OSBPL10, NEB, RAI14, SHD, PID1, CCN2, ANO5, SYNPO2L, HOXA2, LRRN1, LMOD3, CLSTN2, CETN2, TNFRSF25, EDN1, SCRN1, SNHG33, NKX3-2, SNHG14, DAP, TMOD1,
HOPX, CCDC3, IDH2, TNNT1, CYSLTR1, NDRG4, DNALI1, COL10A1, VPS37B, CAPN6, HIVEP3, MYH8, TES, TMEM38A, RBP1, MYH7, AVEN, TMEM176B, CKM, FOXO6, UGT2B4, NPHP3-AS1, NEGR1, CTD-3035K23.7, STAC3,
ENC1, SPRY2, PGF, KCNJ2, CXCL13, MYBPC2, THRSP, PRKAG3, IGFBP7, NDP, ILDR2, SOHLH2, ABHD17C, CALD1, BEST3, SHISA9, PPM1H, PAQR5, FHL2, ABCC5, HS6ST2, RP11-617F23.1, HSD17B6, RAPSN, VASH2,
S100A10, DANCR, FNDC1, MYBPH, GREM1, PNMA1, CHGB, SGCD, CTSH, CDH2, MYOT, GABRR1, TMEM178A, LOXL2, NTM, PIPOX, FLNB, CXCR4, BCR, PWWP3B, FREM2, HOXA7, ANGPTL7, REEP1, NDRG2,
GSTA1, DUSP13B, DPYSL3, TNFRSF21, ANXA3, REEP3, CASQ2, TUSC3, PRDX1, RBFOX1, MMP11, FAP, BGN, MYOZ1, PGBD5, AK4, EXOC6, PDLIM4, PDIA5, RP11-88I21.2, LIMK2, SGSM3, GRIN3B, LANCL2, AC018816.3,
IL17B, ANXA2, AMIGO2, ACTN2, ACKR3, HOXA9, SOX9, CDR2L, SLC6A1, MRAP2, TUBB2A, DCN, DUSP22, ITGB1BP2, FILIP1, SCT, RNF121, MLLT3, CHRNA1, SC5D, AFAP1L1, TUBB2B, RP11-296O14.3, F13A1, PIK3C2B,
DSP, UNC45B, SSTR5-AS1, MYH7B, APOBEC2, SHISA2, COL8A1, TNFAIP6, SPHK1, NANOS1, SRGN, NRIP2, ATP1B4, RAB15, SH3BGRL, GPR153, EGF, MANF, PDE2A, ARX, TNNC2, HJV
